Organism: Homo sapiens
Source: Enrichr library Gene Perturbations from GEO
Set type: genes differentially expressed after knockdown, knockout, mutation or overexpression of the named gene
Resource: http://www.ncbi.nlm.nih.gov/geo/

Up-regulated or higher (373):
JPX, SNORA75, RNU5A-1, GPR85, SHLD2P1, CMSS1, HAUS1, GPAM, CLN5, PSD3, HYLS1, HS6ST1, EPHX1, SACS, CERS5, DNAAF9, PMS1, FCHSD2, MRPL13, FNTB, INTS4, IL17RA, ADGRE2, RPP21, VAV2,
DCP1B, OCR1, SFR1, MS4A3, CDK15, GNG4, TMEM177, FBN2, TAS2R20, SNORD14C, BCL2, USP13, SNORA4, CHAC2, LRRCC1, MIR9-2HG, TAS2R14, LMLN, SNORA24, LRRC8B, SNORA16A, SNORD36B, SPRY4, PSMB6, ZNF382,
ZBTB11, ZNF398, PIK3C2A, ANPEP, LGALS1, KIF15, AHNAK, ABHD5, TENT5C, PPP1R12B, FASTKD3, EBAG9, MYO9A, TAF2, SNORD4B, MTA3, LOC100130713, STAMBPL1, FSCN1, SNORA3A, MMP9, DOCK10, LOC100134822, MT1G, ZBTB16,
PGBD5, FCGR2A, COX5B, PTPRE, MT1F, TMED10P1, MRPL35, ASS1, NAF1, ANXA8, ADI1, TNFSF10, MOK, SSBP2, ZNF567, TMEM254, CD58, PEA15, SNORD13P3, NCALD, RSU1, MT2A, SNORD5, GAS5, NCS1,
OSGEPL1, F3, NDUFB6, BEND6, METTL1, HERC5, LOC100287934, TMTC2, INPP5A, MTARC1, DDIAS, ANXA2, RBP4, MGST1, RHEX, NUDT5, CST7, ZNF708, TAF9B, DTYMK, NARS2, VIM, CRTC3, SIRAL1, CYP1B1,
RFLNB, CWC15, MBIP, C15orf61, ATP1B1, SLC10A5, RAB27B, RET, BEND3, CCDC26, HOMER1, CAPN2, SERF1A, SLC31A1, MT1H, DTWD1, ATF7IP2, MIR186, OSBPL11, RASAL2, ANKRD12, TAS2R50, CA2, MRC2, MIR15A,
NQO1, LRRC34, CTSH, B4GALT6, SNORD42A, SNORD14E, SNORD68, PDE3B, SPICE1, PIK3R4, DUSP10, C11orf24, MMP2, CCNA1, ATP5MC1, MNS1, TENT4B, DMAC1, SNORA71D, CTNNAL1, E2F5, CSPP1, DCAF17, LOC728323, MGST3,
EBF3, CLEC4E, ZNF480, CYB5A, NUDT7, CEP170, MTUS1, PIH1D2, RTKN2, SPHAR, ZNF675, ZNF566, ATXN7L1, ZRANB3, NPM3, EFCAB10, CYTL1, FAM171B, FIRRM, MNAT1, SPATS2L, FHIP1A, RNU4ATAC, MSL3B, HSPA1A,
RDH10, LRRC37B, ZNF138, P2RY2, AAK1, SERINC5, TULP3, TNF, CLOCK, SNAP29, RBBP9, UBR3, FDXACB1, NSMF, VTRNA1-3, H4C4, SERPINB8, HSPB1, STRADB, STAB1, TAS2R4, RNF130, SLC25A19, SCRN3, ZNF681,
HSPA1B, RAD54B, RAB38, PRG2, ATG2B, TBL1X, C18ORF21, LOC642947, VTRNA1-1, TNFRSF21, TBC1D19, TRAM2, GINS2, TRIM13, HACD2, RNF125, SNORA20, PDP2, ZNF737, SNORA23, PFKM, SPARC, ATMIN, SLC20A1, RPGRIP1L,
MRPS11, MIR155HG, HEBP1, DCUN1D4, SNORD41, SPATA9, LRRC8C, SNORD4A, C12orf75, CCNK, CLEC5A, SYT11, SNORD51, FAM43A, PTGER4, PACRGL, DDHD1, SNORD58A, TXNDC16, ZNF749, NT5DC3, ASB8, EPX, SNORD82, SNORD47,
CYB5D1, DSCC1, DTD2, LYZ, RNASE2CP, CHIC2, SNORA50A, ROPN1L, BCL11A, ASGR2, RPP38, MAP7D3, CCNE2, SNORA38B, NT5DC2, HIP1, FARS2, ANKRD36, CDC42EP3, COX16, RALGAPA1, LHFPL6, RESF1, SASS6, ALMS1,
PHACTR4, STS, RPAP2, HP, CCDC66, MORN2, CA8, MRPL40, SETMAR, ZNF597, POLE2, POLR3G, NOL7, ZNF593, SEPTIN14P20, HEXB, PHLPP2, MT1X, PCGF6, CTSW, UBXN8, GEMIN5, SNORD36A, MIR181B1, TAF4B,
MCAM, PRXL2C, CCNT1, DENND11, H3C1, FLJ36840, RPP40, WT1-AS, ARF2P, POP4, ZEB2, PARGP1, OSER1, SLC39A14, ESCO2, SGO1, ERRFI1, DNMT3B, KRR1, SNORA74A, ZNF280C, UFSP2, ASIC1, PDP1, MLLT11,
SNORD15A, STIL, CTSG, CCDC34, SGO2, HVCN1, MYO1B, MIMS1, CHST11, ELOVL3, VANGL1, KLRA1P, SEMG1, KIF20B, MND1, CEP83, SNORD13, FBXO16, FAM217B, CDIN1, MIR142, SDC2, HDC

Down-regulated or lower (227):
ABCA1, ABHD2, ADA, ADD3, ADGRE3, ADGRG3, AGO1, ALAS1, ALDOC, ALOX5AP, APBB1IP, APLP2, ARAP1, ARHGAP9, ASB2, ASPNAT, ASRGL1, B2M, B3GNT2, B4GALT1, BHLHE40, BPI, BRI3, C1RL, CASP7,
CCDC88B, CCL2, CCL24, CCR1, CD101, CD300A, CD38, CD52, CDK5RAP3, CEBPB, CEBPE, CES1, CFP, COTL1, CRISP3, CSF3R, CTSD, CTSS, CTSZ, CXCR2, CXCR4, CYBA, CYBB, DAPP1, DDIT4,
DDX60L, DEFA3, DEFA4, DHRS3, DUSP6, EEF1AKMT1, ELF4, EPAS1, EPB41L4A-AS1, ERAP2, EWSR1, FAM107B, FAM20C, FBP1, FFAR2, FGR, FKBP2, FLOT1, GADD45A, GCA, GFI1B, GM2A, GNG2, GPR160, GRK6,
GUSB, HCLS1, HK3, HLA-A, HLA-B, HLA-C, HLA-E, HLA-G, HLA-J, HPCAL1, ICAM1, ICAM3, IFI35, IFITM10, IFNGR1, IGHG1, IL10RB, INSIG2, IRAG2, IRF1, ITGA6, ITGAM, ITGAX, ITGB2, ITGB7,
ITPR2, IVNS1ABP, JAML, KCNH4, KRTAP5-3, LAMB3, LFNG, LGALS3BP, LGALS9C, LINC01001, LOC653653, LRG1, MALAT1, MANBA, MAPKAPK2, MCEMP1, MDK, MERTK, METTL5, MGST2, MICOS10, MIR125B1, MIR202, MYO1F, NAGA,
NCF1, NCF2, NCOA3, NDRG1, NDUFA13, NECTIN1, OAS3, OGFR, P4HA1, PADI2, PADI4, PAK1, PARL, PARP14, PDCD4, PFKFB4, PIK3CG, PKM, PKN1, PLAAT4, PLCB2, PLEK, PPP1R9B, PRAM1, PRDX5,
PSG8, PSMB10, PSMB8, PSMB9, PSMC3IP, PTGS1, RARB, RCSD1, RGS10, RNA28S5, RNU5D-1, ROR2, RPL21P28, RPL36AL, RPPH1, RPS8, S100A8, SCARNA17, SCARNA7, SELL, SEMA6B, SEPT5-GP1BB, SERPINB1, SLA, SLC2A5,
SLC44A1, SLC8B1, SLCO5A1, SMOX, SNORA21, SNORA73A, SNORD115-1, SNORD115-17, SNORD115-19, SNORD115-20, SNORD115-22, SNORD115-24, SNORD115-26, SNORD115-36, SNORD115-38, SNORD115-39, SNORD115-41, SNORD115-42, SNORD115-43, SNORD115-44, SNORD115-5, SNORD115-6, SNORD115-7, SNORD115-9, SNRPN,
SPANXA2-OT1, SPP1, SREBF1, STARD4, STING1, STXBP2, TGM2, THEMIS2, TLDC2, TMC6, TMC8, TMEM156, TNFAIP2, TRIR, TSPAN14, TXNIP, TYK2, UBA7, UBE2M, UIMC1, USP17L20, USP17L6P, USP17L9P, VLDLR, VSIR,
ZFAS1, ZNRF2

Gene set: TGM2 KO human GSE23702 sample 1564
Study: GSE23702
